Gene list: LJP005 SKBR3 24H-GSK-690693-10
Species: Homo sapiens
Database: Enrichr library LINCS L1000 Chem Pert
Set type: genes differentially expressed after treatment with a drug or compound
Resource: https://clue.io/

Up-regulated or higher (46):
- ABR (ABR activator of RhoGEF and GTPase)
- BIRC3 (baculoviral IAP repeat containing 3)
- C3 (complement C3)
- CCL2 (C-C motif chemokine ligand 2)
- CCL4 (C-C motif chemokine ligand 4)
- CCL5 (C-C motif chemokine ligand 5)
- CTSL (cathepsin L)
- CTSS (cathepsin S)
- CYTH1 (cytohesin 1)
- CYTIP (cytohesin 1 interacting protein)
- DLK1 (delta like non-canonical Notch ligand 1)
- DOCK10 (dedicator of cytokinesis 10)
- EIF2S3 (eukaryotic translation initiation factor 2 subunit gamma)
- ERAP2 (endoplasmic reticulum aminopeptidase 2)
- ERO1A (endoplasmic reticulum oxidoreductase 1 alpha)
- GBP1 (guanylate binding protein 1)
- HLA-C (major histocompatibility complex, class I, C)
- HLA-DRA (major histocompatibility complex, class II, DR alpha)
- HLA-F (major histocompatibility complex, class I, F)
- IFI16 (interferon gamma inducible protein 16)
- IFITM1 (interferon induced transmembrane protein 1)
- IGF2BP3 (insulin like growth factor 2 mRNA binding protein 3)
- IKBKE (inhibitor of nuclear factor kappa B kinase subunit epsilon)
- LOC728855
- LRRN3 (leucine rich repeat neuronal 3)
- MAL (mal, T cell differentiation protein (MAL blood group))
- MGP (matrix Gla protein)
- NFKBIA (NFKB inhibitor alpha)
- PDGFA (platelet derived growth factor subunit A)
- PHGDH (phosphoglycerate dehydrogenase)
- PLAAT4 (phospholipase A and acyltransferase 4)
- PPFIBP2 (PPFIB scaffold protein 2)
- PRDX2 (peroxiredoxin 2)
- PSMB8 (proteasome 20S subunit beta 8)
- PTCH1 (patched 1)
- RELB (RELB proto-oncogene, NF-kB subunit)
- RGS16 (regulator of G protein signaling 16)
- RGS2 (regulator of G protein signaling 2)
- RHOBTB3 (Rho related BTB domain containing 3)
- SFRP1 (secreted frizzled related protein 1)
- SLC16A3 (solute carrier family 16 member 3)
- SLC5A6 (solute carrier family 5 member 6)
- STK10 (serine/threonine kinase 10)
- TAP1 (transporter 1, ATP binding cassette subfamily B member)
- TNFRSF1B (TNF receptor superfamily member 1B)
- TNIP1 (TNFAIP3 interacting protein 1)

Down-regulated or lower (57):
ADIRF ALDH1A1 AQP3 BNIP3L CD200 CD24 CEMIP COL11A1 CPA3 DCN DDC FASN FKBP1B FXYD3 GALNT1 GALNT6 GPM6B GSTA1 GULP1 HBB HERPUD1 HOXB2 HPGD ID1 ID4
IGFBP2 IGFBP5 KRT14 KRT19 MAN1A1 MAP7 NEBL PCP4 PERP QPCT S100P SATB1 SDC1 SELENOP SERPINB5 SFN SKIC8 SLC14A1 SMPDL3A SNAI2 SPINT2 SSPN TCN1 TIMM8B TIMP3
TPD52L1 TSPAN13 TUBA1A UGCG WDTC1 XBP1 YBX3
